Organism: Homo sapiens
Source: Enrichr library Sciplex Drug Perturbation Signatures 2025
Set type: genes differentially expressed after treatment with a drug or compound
Resource: https://jaspar.elixir.no/

Up-regulated or higher (498):
NUDT4, BCL2L13, UBE2E3, GGT7, ASH1L, SLC25A25, RBM25, RHOA, ANO10, RYBP, FUBP1, ELOVL5, NUP133, DNAAF9, MED13, ATP11B, FBXL17, THRAP3, ARID4A, HMGA1, ARID1B, EPB41, FAM174B, NUP153, CCDC88A,
MTHFD1L, TTC28, ARL5A, XKR3, CDC16, SCD, NUDCD3, SLC30A5, MON2, RCOR1, GNA12, SLC71A2, C5AR1, OLA1, TOP2B, PPIP5K2, PRKAR2B, YTHDF3, NPHP4, VKORC1L1, NIPAL3, LDLR, RTF1, PPM1A, NEMF,
PPIA, NOL4L, PRR11, RPL10A, TGFB1, CTNNB1, NUCKS1, P4HB, CEPT1, UBXN2A, MAP3K4, SGO1, RBMX, ESR1, SCFD2, SPCS3, XPO1, MPG, BAHD1, PRNP, HSPA13, MPP2, SINHCAF, AK1, GRAMD4,
CSNK1G2, RYR1, STK40, PPARD, BNIP3L, TAB2, KIF15, SOX6, USP25, RPS5, UBR2, FHIT, HDAC8, AATF, SRGN, ACTN4, AFMID, TFG, KIAA0319L, NMNAT1, ARFGEF1, CALR, RIPK1, SLU7, CCDC125,
SPAG9, TOP2A, ZNF292, RNF213, LRP10, FOXK1, HIBADH, DIPK1A, SCAND3, LPIN2, NIPBL, HBG1, CPED1, NDUFV3, ST3GAL2, SORCS1, IDH1, CNST, ZNF638, TM2D1, SET, RPLP1, SLC38A1, LCLAT1, PRKAR2A,
YIPF5, HNRNPC, TRIP12, SDCCAG8, WDR41, SLAIN2, ARHGAP6, GTF2H3, ANP32B, USP48, PARK7, PRPSAP1, SLMAP, AMBRA1, ZDHHC14, PARD3B, PKD1, UBR5, CMIP, GATA3, MAP3K5, LATS1, EEF2K, CATSPERB, SGO2,
BRINP3, ENO1, TRMT61B, DIP2A, ELAPOR2, EPB41L2, ZFPM2, IGF2R, WNT5B, SF3B3, VAPA, GPAT3, ST8SIA6, RAD23A, LDAH, DNMT1, SWI5, TMSB10, ARL13B, USP49, EPC1, TAOK1, PTPRB, ANK3, DCAF7,
RACK1, ATM, LMBR1, LAMP2, TPX2, BSG, BLVRB, SPPL2A, MUSK, SOS2, RNF24, TMEM41B, SMARCC1, IREB2, CFH, PHB1, PPP1R12B, LTBP1, FAM13A, IGSF1, PNISR, GSR, CD2AP, BTBD9, ANKRD12,
EIF2B1, PJA2, PRPF40A, CCDC47, SLC1A5, PI4KB, TBC1D19, PHF10, GOSR1, UTP14A, EIF4G3, TRPS1, NR2F2, CSNK1A1, PHIP, MCM3AP, LONP1, RSF1, SH3D19, TMEM120B, UBE2E1, PCNX4, VPS13B, SPIDR, PTPRC,
USP14, CHD9, COG5, SLC25A12, APTX, UTRN, HEATR1, GOLGA8B, ANKRD11, TNFRSF10B, KNOP1, UBR3, TAGLN2, IGF2BP3, VWDE, KIF13A, CMBL, AMMECR1, TMCC1, COX7A2, EHBP1, ETV6, ANAPC5, RIC1, ZBTB35,
ASXL1, PTEN, PIP5K1A, TMT1A, RPL8, FNBP1, PUS7, ATF6, MYO9B, MMP12, ARMC8, SUMO2, LSR, ELP4, PPP1CA, ASH2L, FBXO9, LEPROT, WAPL, RPS3, MZF1, BDP1, RBL1, FAM222B, ATG10,
NPEPPS, TAC4, PLEC, CC2D1A, SSBP1, ARHGAP18, APPBP2, NPRL3, GRB10, HACD3, SLC2A3, TBX18, RPS6KA2, TBC1D23, HECTD4, UNC5B, MACROH2A1, UPF3B, EPS15, HIP1, FANCL, CEP83, TBC1D22B, ERCC1, PLCB1,
RREB1, RCL1, BCAT1, ABL2, BCAS3, TRAP1, MIDEAS, FBXL20, CRPPA, HADHA, PTK2B, CTSD, MTFR1, WDR70, KAT6B, GNB1, SEPTIN6, PAPOLA, COX8A, NOP53, STXBP5, USP15, NMT1, RPS6KC1, MCM5,
ICE2, SPTBN1, BRCA2, XYLB, MLLT6, GGA1, PTDSS1, SEC62, ANK1, ZNF652, KCNJ6, NQO1, ANAPC16, NHERF1, ADCY8, EMP2, IMMP2L, TTC17, LARP4, CHD1L, TFR2, PCDHB16, SREBF2, PITRM1, VTI1A,
CAPZB, LONP2, ACD, RAP1A, PPME1, AHCYL2, ANKRD17, GMDS, MFSD12, RPRD1B, HLCS, KMT2A, SNRPB, PRRC2B, KTN1, GOLGA4, LRP12, ANXA11, DENND5A, ILF2, SRRM2, GNGT1, SPATS2, SLC44A5, GAPVD1,
NFATC3, SERINC1, WDR25, SFMBT2, ADGRV1, GCFC2, TMEM222, FXYD5, GYS1, MINK1, KIF1B, FAM193A, FBXW11, LYL1, PBRM1, NUP43, MSI2, PLEKHA5, CLTA, ABCC4, NIPA1, PRKRIP1, EEF2, WDHD1, CMC4,
BID, BST2, TBK1, SMC6, NSD3, KIF20B, ALG3, PPP1R12A, WDR3, SLC4A2, HSDL2, BRCA1, MAU2, EFTUD2, MEF2C, ALG8, SLC6A4, LAMP1, PITX1, TRIB3, CNOT6L, ARID1A, DNAJC7, LCOR, BUB1,
LTAP1, FDFT1, ARHGAP12, MTDH, NMRAL1, LARP4B, RAI14, TUBA1B, SENP6, SNRPA, KDM7A, ACACA, RPS14, DNAH14, PPP2R5C, ABCC1, ADGRB3, IDH2, MBTD1, CUX1, VBP1, KDELR2, SIPA1L1, CDK6, KLHDC10,
CCDC57, PKN3, FGF13, STRN, TPI1, GOLGA3, SLC25A1, VSIR, QSER1, YARS1, NBAS, EIF2S2, ENSA, RAB31, INTS10, UVRAG, CPEB3, AKAP9, PTPRH, SORT1, ATP13A3, PPM1G, SERPINB6, DYRK1A, RPRD1A,
HSPA4, ERBIN, TMCO1, PPIB, DEK, SERBP1, GALNT15, TBC1D5, FNBP4, BABAM2, UGDH, GAPDH, LOC112694756, SCN9A, COMT, EMC1, LRP1B, TIMP1, SPATC1L, URI1, ZNF106, SNX6, KRT18

Down-regulated or lower (499):
AAK1, ABCC5, ABHD5, ABL1, ACBD6, ACSL3, ACTL6A, ADAMTS3, ADAR, ADD1, AGAP1, AGO3, AGPAT4, AGPAT5, AHI1, AIFM1, ALDH1A1, ALG13, ANKIB1, ANKLE2, ANTXR2, AOPEP, AP3D1, APLP2, ARFIP1,
ARHGAP11B, ARHGEF11, ARHGEF12, ARIH2, ASF1B, ASPH, ATG14, ATG7, ATP1A4, ATP2A2, ATP5MC3, ATP6V0A1, ATXN2, AXIN1, BAZ1A, BCOR, BICD1, BIRC6, BLM, BMP2K, BMPR2, BRAF, CALU, CAMK2G, CAMKMT,
CAPN2, CARD11, CBFA2T3, CCAR1, CCNI, CD151, CDC25C, CDC5L, CDC73, CDIN1, CDK12, CDK5RAP2, CDKAL1, CDR2, CDYL, CELF1, CENPP, CEP128, CEP192, CEP290, CEP295, CERS6, CERT1, CFAP97, CGGBP1,
CHD7, CHST11, CKAP5, CLIP1, CLTC, CNTN5, COA1, COASY, COMMD1, COMMD10, COPA, COPG1, CPEB1, CPEB4, CPSF7, CR1L, CREBBP, CRKL, CTDSPL, CUL5, CYTH3, DCAF10, DCAF6, DDX17, DDX56,
DENND4C, DGCR2, DHX15, DHX9, DIAPH1, DIAPH3, DLG1, DLGAP3, DMD, DMXL1, DNA2, DNAJC16, DNAJC2, DNAJC6, DNM2, DOCK8, DROSHA, DSCAM, DST, DTNBP1, DYNC1LI2, E2F3, ECHDC1, EDC3, EIF2AK1,
EIF2S3, EIF3A, EIF3H, EIF3I, EIF5B, ELOF1, EP300, ERI1, ESYT2, EVL, EWSR1, EXOC6, EZH2, EZR, FADS2, FAF1, FAM117B, FANCC, FANCI, FARS2, FBH1, FBXL2, FBXO28, FDPS, FER,
FLNA, FLNB, FLOT1, FNDC3B, FNIP2, FOXP1, FSCN1, FYCO1, G3BP1, GABPB2, GALNT2, GART, GLG1, GLUL, GOLGA2, GOLPH3, GON4L, GOPC, GPATCH8, GPC5, GPHN, GSE1, GSTP1, GULP1, HBG2,
HBS1L, HDAC1, HDAC3, HERC4, HIPK2, HLTF, HMGCS1, HNRNPD, HNRNPLL, HNRNPR, HOMER1, HP1BP3, HS2ST1, HSP90AB1, HSPA9, HSPB1, HSPD1, HUWE1, IDE, ITCH, ITFG1, ITPRIP, JMJD1C, KANSL1, KCTD20,
KDM2A, KDM5B, KHDRBS1, KHSRP, KIAA1958, KIF13B, KIF14, KIF18A, KIF2A, KIF4A, KLF6, KLHL5, KMT2C, KMT2E, KNL1, KRIT1, KSR1, LARP1B, LCORL, LETMD1, LIMD1, LPIN1, LRBA, LRP5, LRPPRC,
LRRC8B, LRRFIP2, LUZP1, LYN, LYRM4, MACF1, MACROD1, MAD1L1, MADD, MAML2, MAN1A2, MAP3K3, MAP4, MAP4K4, MAPK1, MARCHF3, MASTL, MCPH1, MDM2, MDM4, MED15, MEIS2, MFN2, MGA, MGAT5,
MICAL2, MICU1, MIPOL1, MIS18BP1, MITF, MKLN1, MMAB, MRPL13, MRPL20, MRPS25, MTX2, MYB, MYH9, MYL6, MYO16, MYO1D, NARS2, NCAPG2, NCOA6, NDC1, NEDD4, NEDD4L, NEK7, NFAT5, NFE2L2,
NFYC, NOC2L, NONO, NPR2, NQO2, NR6A1, NRDC, NSMCE2, NUFIP2, NUMB, NUP54, NUP98, OGA, OGDH, OSBPL3, OSBPL6, OSBPL8, OTUD7B, P4HA1, PAFAH1B1, PCDH9, PDE4D, PDIA3, PDSS2, PHACTR2,
PHF12, PHLPP1, PI4KA, PIAS1, PICALM, PIEZO1, PIKFYVE, PIP4K2A, PIP5K1C, PKIB, PKM, PNKD, POM121C, POTEF, POU2F1, PPIG, PPIL2, PPM1E, PPM1F, PPP2R5E, PPP3CB, PPP6R3, PRAME, PRC1, PRKDC,
PROC, PRR16, PRRC2C, PSEN1, PSMD11, PSMD4, PSPC1, PTBP3, PTK2, PTPN4, PTRH2, PUM1, RAB1A, RAB27A, RABEPK, RABGAP1, RAD51B, RAD9A, RALGAPB, RANBP9, RAPGEF2, RASA2, RBBP6, RBL2, RBM28,
RBM33, RBM39, RC3H1, REV3L, RFC2, RHEB, RNF157, RNF38, RORA, RPL13A, RPL3, RPL30, RPS7, RSBN1L, RSRC2, RUSC2, SBNO1, SCAF11, SCAF8, SCAI, SCARB1, SEC11A, SELENOF, SEMA3A, SEMA4B,
SEPTIN9, SERGEF, SETD5, SFPQ, SGMS1, SIK3, SKIC3, SLC11A2, SLC12A6, SLC19A1, SLC25A15, SLC25A23, SLC5A3, SLC6A8, SLC9A1, SLCO2B1, SLF1, SMARCA4, SMC5, SMCHD1, SMG6, SMURF1, SMYD3, SNX14, SNX27,
SNX9, SP100, SQSTM1, SRBD1, SRSF4, SSBP2, SSH2, SSX2IP, STAT1, STAT3, STAU1, STK24, STON2, STRN3, STX2, SUPT6H, SYNCRIP, SZRD1, TACC3, TAF2, TAF3, TANC2, TAOK3, TBC1D14, TBC1D22A,
TBL1XR1, TCF12, TENM1, TET2, THADA, THEM4, TIMM23, TJP1, TMEM116, TMEM131, TMEM165, TMEM245, TMOD3, TNIK, TOMM70, TOP6BL, TOX4, TP53BP2, TPP2, TPR, TRIM24, TSC2, TUBGCP2, TUSC3, TUT4,
TXNRD1, TYW1, TYW1B, UBAC2, UBAP2, UBE2D2, UBE2J2, UBE2K, UBE2N, UBE2V2, UBE4B, UBN2, UBR4, UBTF, UGGT2, UPF2, UPF3A, UQCC1, USP32, USP42, USP47, USP6NL, VARS1, VMP1, VOPP1,
WAC, WASF2, WDR44, WSB1, WWOX, XPR1, XRCC4, YES1, YME1L1, YWHAB, YWHAQ, ZBTB11, ZC3H4, ZC3HAV1, ZCCHC7, ZFYVE9, ZMYND8, ZNF274, ZNF276, ZNF280B, ZNF367, ZNF429, ZNF609, ZNF83

Gene list: K562 PD98059 100NM 24H
